Set: Breast Cancer C0006142 human GSE2429 sample 148
Species: Homo sapiens
Database: Enrichr library Disease Perturbations from GEO
Study: GSE2429
Set type: genes differentially expressed in disease samples or models against controls
Resource: http://www.ncbi.nlm.nih.gov/geo/

Up-regulated or higher (276):
HLA-DRB5, IGLL3P, RBBP7, VDAC2, RPL12, NSA2, YBX1, C6orf62, CTSB, ATP5PB, POSTN, HINT1, SRGN, VIM, RPL30, IGLC7, RPS23, FBN1, CDH11, RAN, ID4, PABPC1, PPT1, CYAT1, SNRPB2,
MAGED1, PSMB5, CRISPLD2, ANXA8, SPP1, RPL18AP3, RSL24D1, SERPINF1, GALNT1, PPIA, DYNLL1, BZW2, RPS13, HLA-DMA, KIT, NACA4P, AP3S1, IGK, CEACAM6, CD53, UQCRB, ITGB2, MDH1, TUBB, SPARC,
RARRES2, TUBA1B, SET, CD74, TUBA1C, EEF1B2, CHCHD2, HSPD1, SRP14, NDRG2, NREP, RPL37, FAP, LAPTM5, COL6A3, ROPN1B, MRPL3, SLC25A5, CRABP2, RGCC, CAPZA1, CTSC, DDX1, ATP5F1C, UQCRH,
MINDY3, NPM1, RPS29, NAP1L1, IGKV1-5, BLOC1S5, KCNN4, IGL, COX6C, CCL19, B2M, CRABP1, TMEM87A, RPL39, CXCL10, SNX3, PPA1, OLFML3, BASP1, RPS3A, IGFBP3, MMP7, THBS2, NME1-NME2, PPIB,
ANXA2, HMGB2, OAT, CXCL9, IMPDH2, KRT15, CD99, COL3A1, MYC, CD24, COL5A1, CHIT1, CYFIP1, FN1, SDCBP, APOC1, RPL10A, GGCT, CCL2, CPA3, IGKC, SLPI, ARL6IP5, LHFPL2, HMGN2,
RPS17, SPON2, HUWE1, MMP2, LYZ, HSP90AA1, C1S, IGHG2, HLA-B, IFI16, HLA-DMB, IFI30, RPL22, SERPINH1, HSPA8, DPT, ANXA5, HLA-DPA1, NACA, LGALS1, CALM2, RPL13A, IGLV1-44, FTL, OLA1,
CCN1, CKAP4, PRDX4, IGF1, LRRC15, GABRP, VCAN, GJA1, TIMP1, H2AZ1, TPT1, MXRA5, QARS, RPL38, FCER1G, COL1A1, YWHAE, LTA4H, SLC25A3, ATP1B3, ARPC1B, GDI2, NUCLEOLIN, SERPINE2, CCN2,
NET1, RPL4, RPS27A, LOC652493, SFRP4, IGFBP7, MAFB, HLA-DQA1, EIF3H, EIF3D, SUMO2, SH3YL1, PSME1, RPS6, SLC6A14, YWHAZ, HTRA1, HLA-DRB1, TCEA1, IFI27, OLFML2B, RPS19, PABPC3, EGFL6, CXCL13,
CD63, CCT5, PELI1, SEC31A, CTSK, TGFBI, PCOLCE, RPL5, COL1A2, UBD, LAPTM4B, TPD52L1, ARF6, RPL26, LAP3, DBI, ASPN, CREG1, MMP9, ELF5, CYCS, TIMM8B, ALG8, RLIM, GSTO1,
GAPDH, MS4A6A, RPLP0P6, PDCD4, PSMA1, TFRC, TUBB4B, GNAS, GUCY1A1, RPL21, KDELR2, EIF3E, IGKV1OR2-108, S100A10, RPL36A, ZWINT, PDGFRL, ADAMDEC1, LIPA, LUM, PROM1, DCN, MFSD1, ANXA1, GPNMB,
IGLV2-23, PTMAP5, CD48, CXCR4, RPL8, PODXL, AHCY, TXNL1, HIF1A, CLTC, PCLAF, HNRNPA1P10, RPL6, HLA-DRA, RPLP0, FSTL1, RPL17, REXO2, MLIP, ALDH2, CDK2AP1, COL5A2, GEM, C3, S100P,
HLA-DPB1

Down-regulated or lower (324):
H3-3B DDX17 HLA-A HNRNPK EVL CCL14 LAMP1 CDIPT UBC CST3 SFRP1 HSPA1A ITPR1 HSPB1 COX8A KRT5 TSC22D1 PPP1R3C HERPUD1 FLNA TMBIM6 SNURF GBP2 VPS51 IER2
RPS2 UBL5 HBB NDUFA13 POLR2I ACADVL H3P6 ACTA2 GLUL STUB1 EIF3L MT1F RPL32 RPL29 TCEAL1 COL4A5 SNRPD2 ATP1A1 LOC100505584 ATP5F1E ECHDC2 FTO GRP EGR1 IER3
KRT6B WIF1 TMSB10 TTC19 DDX39B KRT17 ELOVL5 RPS8 XPO1 TACSTD2 RPS5 KRT19 NUPR1 ZNF721 S100A4 SELENOW C11orf58 GSTM3 AUTS2 CSRP1 TMA7 SAA2 BST2 PEBP1 RPS26
CD81 MLPH LTBP3 H2AC6 NDRG1 EIF3B SOX9 PILRB ARGLU1 RPSA IRX5 MSL1 TPM1 ADIRF RPL11 IRF6 CDK5RAP3 RHOB ACTN4 APLP2 SRSF5 RPLP2 INHBB GSTP1 RPS27
ATP6AP1 RPS20 RPL36AL IGFBP2 RPS18 TOMM7 MAT2A WDR83OS RPL24 ELAPOR1 CHPT1 TM4SF1 MKNK2 CEBPD BLCAP RHOC RPS9 PIP GSTT1 PDZK1 REPIN1 RGS2 ACTN1 MIF GTF2IP1
CRYAB EEF2 APOD EIF4A2 HSPA5 C5orf15 CAPNS1 NPTN TRIM28 SCUBE2 COX7C CPB1 TMSB4X RHOA SORL1 SEC16A NGRN MT1G XBP1 MT1X MTCH1 OXTR SUB1 NTRK2 XIST
ANPEP MYH11 KLHL21 EIF3G SOX4 MAGED2 NPY1R LAMB3 OAZ1 DNAJC12 CD151 CD9 HDAC1 DPYSL2 NUP43 TCEAL4 MARCKSL1 STC2 KRT18 KRT14 BTG1 TSPYL1 CTSF H1-0 NOP53
MYL9 EEF1D CD59 CIRBP NPIPA1 REEP5 S100A6 TMEM59 CNN1 VAMP8 MT1H VPS28 DCPH1 EFHD1 CCNG2 CDH1 PNRC2 SPINT2 FLNB SDC4 MT1E DSP FLOT1 GATA3 AMIGO2
MATN2 FOXA1 HSP90AB1 LTF PEG10 HMGN1 MYB HMGB1 C4A TAGLN TXNIP RSRP1 TOB1 ARFGAP2 MYLK MT2A RPL18 SLC38A1 SYNM BHLHE41 SF3B2 RPL34 FNBP1L SERPINA3 GSTK1
NPIPB5 PLAT ZFP36L1 RPS15 OPRPN MYL6 NISCH KTN1 FAU PGGHG SLC35E2B MXI1 CLEC3B MYL12B PCBP1 ALDOA PTGES3 PTOV1 RNASE4 CFL1 HMGN3 SLC39A6 UBA1 PFDN5 PKD1P1
C2CD5 RPL41 ABCD3 CAMK2N1 MT1HL1 FABP4 JAG1 SCGB1D2 CHI3L1 CMTM6 MORF4L2 DCP2 HBA1 VTCN1 AZGP1 VAV3 RPL23A TPM2 LRIG1 CA12 HEBP1 KLHDC2 GABARAP TM9SF2 NFKBIA
A2M AHNAK RPS4X TPBG CRYBG1 EFNA1 RPLP1 SCGB2A2 MARCHF8 CEBPB RPS16 IGFBP4 YWHAQ RGPD8 AGR2 DDR1 RPL9 WFDC2 DGCR6 DSTN CITED1 MAOB TBC1D9 EEF1A1 NBPF10
CFD DDX5 PLK2 MGP UBA52 DHCR24 LUC7L3 MUC1 GPX4 LAMB2 YBX3 IDH1 JAG2 CBX7 CDH3 PLAAT4 ALCAM UBB TSPAN6 PTN GSN PTPRF PDLIM1 CRIM1
